# LJP006 HS578T 24H-linifanib-0.37

Organism: Homo sapiens
Source: Enrichr library LINCS L1000 Chem Pert
Set type: genes differentially expressed after treatment with a drug or compound
Resource: https://clue.io/

Up-regulated or higher (56):
- AQP1 (aquaporin 1 (Colton blood group))
- ATP1B1 (ATPase Na+/K+ transporting subunit beta 1)
- AUTS2 (activator of transcription and developmental regulator AUTS2)
- CA2 (carbonic anhydrase 2)
- CASP1 (caspase 1)
- CDC42EP3 (CDC42 effector protein 3)
- CDH1 (cadherin 1)
- CKB (creatine kinase B)
- CRABP2 (cellular retinoic acid binding protein 2)
- ETS2 (ETS proto-oncogene 2, transcription factor)
- FGFR2 (fibroblast growth factor receptor 2)
- GAS6 (growth arrest specific 6)
- H1-0 (H1.0 linker histone)
- H1-2 (H1.2 linker histone, cluster member)
- H2AC6 (H2A clustered histone 6)
- H2BC5 (H2B clustered histone 5)
- HLA-DQA1 (major histocompatibility complex, class II, DQ alpha 1)
- HLA-DQB1 (major histocompatibility complex, class II, DQ beta 1)
- HPGD (15-hydroxyprostaglandin dehydrogenase)
- IDH2 (isocitrate dehydrogenase (NADP(+)) 2)
- IFITM1 (interferon induced transmembrane protein 1)
- IGHD (immunoglobulin heavy constant delta)
- IGHM (immunoglobulin heavy constant mu)
- IGKC (immunoglobulin kappa constant)
- IGKV1-5 (immunoglobulin kappa variable 1-5)
- IGKV4-1 (immunoglobulin kappa variable 4-1)
- IGL (immunoglobulin lambda locus)
- IGLJ3 (immunoglobulin lambda joining 3)
- IGLL3P (immunoglobulin lambda like polypeptide 3, pseudogene)
- IL7R (interleukin 7 receptor)
- ITGBL1 (integrin subunit beta like 1)
- ITM2C (integral membrane protein 2C)
- JUP (junction plakoglobin)
- KRT18 (keratin 18)
- KRT19 (keratin 19)
- KRT6A (keratin 6A)
- KRT8 (keratin 8)
- LAMA3 (laminin subunit alpha 3)
- LAMP5 (lysosome associated membrane protein 5)
- LEFTY1 (left-right determination factor 1)
- NDRG1 (N-myc downstream regulated 1)
- P3H2 (prolyl 3-hydroxylase 2)
- PERP (p53 apoptosis effector related to PMP22)
- PSAT1 (phosphoserine aminotransferase 1)
- PTGS2 (prostaglandin-endoperoxide synthase 2)
- RAPGEF5 (Rap guanine nucleotide exchange factor 5)
- RGCC (regulator of cell cycle)
- SERPINA1 (serpin family A member 1)
- SIRT3 (sirtuin 3)
- SLC2A1 (solute carrier family 2 member 1)
- SLC38A1 (solute carrier family 38 member 1)
- SLC38A2 (solute carrier family 38 member 2)
- SULF1 (sulfatase 1)
- TSPAN7 (tetraspanin 7)
- VEGFA (vascular endothelial growth factor A)
- XIST (X inactive specific transcript)

Down-regulated or lower (21):
- TIMP4 (TIMP metallopeptidase inhibitor 4)
- ALDH1A1 (aldehyde dehydrogenase 1 family member A1)
- PEX11A (peroxisomal biogenesis factor 11 alpha)
- TCN1 (transcobalamin 1)
- LIMA1 (LIM domain and actin binding 1)
- SNAP25 (synaptosome associated protein 25)
- PLOD2 (procollagen-lysine,2-oxoglutarate 5-dioxygenase 2)
- DMD (dystrophin)
- NQO1 (NAD(P)H quinone dehydrogenase 1)
- CLU (clusterin)
- ID2 (inhibitor of DNA binding 2)
- SPP1 (secreted phosphoprotein 1)
- CDKN1B (cyclin dependent kinase inhibitor 1B)
- AKAP12 (A-kinase anchoring protein 12)
- ADAMTS5 (ADAM metallopeptidase with thrombospondin type 1 motif 5)
- CHL1 (cell adhesion molecule L1 like)
- MS4A1 (membrane spanning 4-domains A1)
- ATP13A3 (ATPase 13A3)
- SRPX (sushi repeat containing protein X-linked)
- TIPARP (TCDD inducible poly(ADP-ribose) polymerase)
- RARRES1 (retinoic acid receptor responder 1)
